Organism: Homo sapiens
Source: CM4AI KOLF21J CRISPRi Gene Perturbation Atlas, Harmonizome

Up-regulated genes (225):
ACVRL1 ADGRG1 AKAP7 ANKS4B ANXA1 ANXA2R ARMCX5-GPRASP2 ASIC4 ATG9B ATP13A5 ATP6V0D2 BCL2A1 BCOR BPIFB1 BTG4 BTK C11orf91 C18orf54 C1QTNF9B C2orf68 C8orf89 C8orf90 C9orf152 CABP4 CACNA1S
CCDC93 CCNA1 CD180 CD19 CD226 CDC42BPB CDH17 CDO1 CEACAM16 CFAP126 CFAP47 CFAP65 CFHR3 CHRD CIMIP2B CKS2 CLEC2A CLEC4A CNGB1 COL9A1 CRHR1 CRYBB3 CSAG3 CSF1R CSTL1
CYP27B1 CYP4A11 DCST2 DDX6 DEFB134 DES DRC5 DYNLRB2 EFNA5 ELAPOR2 ENO1 ENPP6 ERVV-1 FABP12 FAM177B FAM187B FGFBP2 FOXC2 FRG2C FRK FSCN3 FUT3 FUT5 FUT6 FXYD2
GALR1 GBP6 GCA GCNT3 GH1 GLUD2 GLYATL3 GNRH2 GP5 GZMM H2BK1 HBA1 IARS2 IDUA IL36R IPO7 IZUMO4 KCND3 KCNK10 KLF1 KRT86 KRTCAP3 KYNU L3HYPDH LHFPL7
LILRB3 LIME1 LIPJ LMX1A LOC124909439 LRIT3 LRRK2 MAB21L1 MAGEB1 MAGI3 MATN1 MBOAT4 MED30 MEIKIN MIOX MLC1 MMP10 MNX1 MPHOSPH10 MPO MPV17L2 MRC1 MRGPRE MRPL15 MSANTD5
MUC1 MYO16 MYPOP NCR3 NDFIP1 NDUFS2 OLAH OPALIN OPTC OR10A6 OR1L6 OR2B6 OR52N5 OR56A4 OSR2 PADI3 PATL1 PCDHA8 PCDHGB2 PCDHGB4 PDE7B PLK3 PNRC2 POTEI POU2AF2
PRG2 PRKAR2A PRSS37 PRSS56 PTPN22 PTPRO R3HDML RAB7B RAD51AP2 REELD1 REST RHOJ RPL22 RSAD2 RTF1 SCGN SEC14L5 SH2D6 SHISA8 SLC23A3 SLC26A4 SLC2A13 SLC2A5 SLC30A4 SLC35G5
SLC9A3 SLCO5A1 SNORC SPATA9 SPDYE2B SPNS3 SRD5A2 SSRP1 SUSD6 SYTL5 TACC2 TBC1D14 TBX21 TCN1 TEX36 TEX52 TFPI THSD8 TKTL2 TM4SF19 TMC2 TMEM191B TMEM222 TMEM272 TMEM38B
TMIE TOMM34 TPPP3 TRHR TRIM31 TRIM55 TTLL11 UBA1 UNC13C UPK1B UQCRH USH1G USP37 UTS2R VAV1 VTCN1 WAS WFDC9 WNT2 XCR1 YIPF3 ZBTB45 ZFHX3 ZNF384 ZNF784

Silenced gene: TEPSIN
